# CRCGN009_HEPG2_24H:I07

Organism: Homo sapiens
Source: Harmonizome dataset Carcinogenome Chemical Perturbation Carcinogenicity Signatures
Set type: small molecule perturbation
Association: gene-small molecule perturbation associations by differential expression of gene following small molecule perturbation
Measurement: gene expression by L1000 assay

(3r,4r,5r,13ar,13br)-4,5-dihydroxy-3,4,5-trimethyl-4,5,8,10,12,13,13a,13b-octahydro-2h-[1,6]dioxacycloundecino[2,3,4-gh]pyrrolizine-2,6(3h)-dione 21.24 um perturbation at 24 h in HEPG2 (Carcinogenome)

Increased expression (23):
- E2F2 (E2F transcription factor 2)
- LAGE3 (L antigen family member 3)
- MOK (MOK protein kinase)
- RPP38 (ribonuclease P/MRP subunit p38)
- MAP7 (microtubule associated protein 7)
- STIMATE (STIM activating enhancer)
- MCM3 (minichromosome maintenance complex component 3)
- CCL2 (C-C motif chemokine ligand 2)
- GSTZ1 (glutathione S-transferase zeta 1)
- KIFBP (kinesin family binding protein)
- HLA-DRA (major histocompatibility complex, class II, DR alpha)
- SRC (SRC proto-oncogene, non-receptor tyrosine kinase)
- RAB11FIP1 (RAB11 family interacting protein 1)
- SDHB (succinate dehydrogenase complex iron sulfur subunit B)
- LCN2 (lipocalin 2)
- MLLT11 (MLLT11 transcription factor 7 cofactor)
- CNPY3 (canopy FGF signaling regulator 3)
- ZNF589 (zinc finger protein 589)
- GPATCH8 (G-patch domain containing 8)
- ADAM10 (ADAM metallopeptidase domain 10)
- DIPK1A (divergent protein kinase domain 1A)
- NOTCH1 (notch receptor 1)
- HEBP1 (heme binding protein 1)

Decreased expression (33):
- IARS2 (isoleucyl-tRNA synthetase 2, mitochondrial)
- LDHD (lactate dehydrogenase D)
- PLEKHJ1 (pleckstrin homology domain containing J1)
- LAP3 (leucine aminopeptidase 3)
- KDM3A (lysine demethylase 3A)
- PLK1 (polo like kinase 1)
- TLR4 (toll like receptor 4)
- GOLT1B (golgi transport 1B)
- GNAS (GNAS complex locus)
- RHEB (Ras homolog, mTORC1 binding)
- CNDP2 (carnosine dipeptidase 2)
- ZNF586 (zinc finger protein 586)
- CD58 (CD58 molecule)
- SLC4A2 (solute carrier family 4 member 2)
- CSK (C-terminal Src kinase)
- CASP7 (caspase 7)
- MAPK13 (mitogen-activated protein kinase 13)
- EGF (epidermal growth factor)
- LSM5 (LSM5 homolog, U6 small nuclear RNA and mRNA degradation associated)
- SLC7A5 (solute carrier family 7 member 5)
- UCKL1 (uridine-cytidine kinase 1 like 1)
- MT-ND5 (mitochondrially encoded NADH dehydrogenase 5)
- ALDH7A1 (aldehyde dehydrogenase 7 family member A1)
- OXA1L (OXA1L mitochondrial inner membrane insertase)
- FGF9 (fibroblast growth factor 9)
- ENY2 (ENY2 transcription and export complex 2 subunit)
- ACTR3B (actin related protein 3B)
- ZNF212 (zinc finger protein 212)
- LIMS1 (LIM zinc finger domain containing 1)
- RALA (RAS like proto-oncogene A)
- FAM3C (FAM3 metabolism regulating signaling molecule C)
- FIS1 (fission, mitochondrial 1)
- NRGN (neurogranin)
